Organism: Homo sapiens
Source: CM4AI KOLF21J CRISPRi Gene Perturbation Atlas, Harmonizome

Up-regulated genes (293):
AASDH, ACOX2, ACSM1, ADAM12, ADAMTS9, ADGRE3, AIPL1, AKR1B15, ALDH8A1, AMN, ANKRD23, ANXA6, AOC1, APBB3, APCDD1, APOL1, APOL3, AQP4, ARHGAP20, ARX, ATG4A, BANP, BARX1, BMX, BOD1,
BRINP2, BST1, BTLA, C11orf42, C16orf89, C17orf113, CACNA1F, CAPN14, CATSPER4, CCDC194, CCDC78, CCK, CCNP, CD160, CD1D, CD7, CDC42SE2, CDH2, CELA2B, CEND1, CFAP126, CFAP61, CGB1, CHRD, CIB3,
CISD3, CISH, CLDN5, CMTM1, CNGA4, CNOT10, CNRIP1, CNTNAP4, COLEC10, COX6A2, CPA2, CREB3L2, CTF1, CTIF, CYP2A13, CYP3A43, DCDC2B, DDX60L, DKK2, DLX4, DNAH9, DPYSL4, DRC3, EBF2, EDN3,
EFCAB3, EPHA10, EPN1, ERLIN2, EXOC3L4, F10, F8, FAIM2, FAM216B, FAM240A, FAM241B, FAM81B, FAT2, FBXW10B, FCN3, FGF22, FGFR3, FLNC, FNDC9, FOXD1, FRG2C, FZD5, GABRB2, GABRR3, GAPDHS,
GC, GLB1L3, GNAT2, GOLGA6B, GOLGA6L10, GPAT3, GPR101, GREB1L, GREM1, H2BW1, HDHD3, HEATR3, HEPHL1, HNRNPH1, HPSE2, IFITM10, IGFL3, IL12A, IL12RB1, IL1RAPL1, IMPG2, INHBA, INPP5K, ITGB2, JUNB,
KATNBL1, KCNA2, KCNC2, KCNK7, KCTD11, KDM2B, KDM3B, KLF9, KLK15, KLK6, KRT222, KRT76, LAMP3, LAMTOR2, LDLRAD2, LGR6, LINC02798, LMO1, LOC112694756, LOC124903233, LRG1, LRRC47, LRRIQ3, LYNX1, MAFA,
MAPK10, MAPK15, MKLN1, MMP26, MRGPRX2, MRPS27, MTMR6, MTNAP1, MYCT1, MYH13, MYL5, MYLK2, MYO10, NAP1L3, NGEF, NGF, NIM1K, NOL3, NTSR1, OR14A16, OR2A12, OR2A7, OTC, OTUB1, PAX6,
PCDH11X, PCDHB10, PCDHB2, PCDHGA3, PCDHGC3, PCGF1, PDE2A, PGAM2, PGBD2, PLA2G10, PLGLB1, PLXNA2, POGK, POTEI, PPP1R17, PPP1R3D, PRDM1, PREPL, PRICKLE4, PROB1, PRPH2, PRSS54, PSCA, PXT1, PYDC1,
RAB40A, RAX2, RB1CC1, RFC2, RGPD8, RPL35, RPL39L, RPLP2, RPS16, RPS28, RPS6KA4, RRH, SENP6, SERPINE1, SERPINI2, SFXN3, SGPP2, SGSM3, SHARPIN, SHE, SIRAL2, SLC22A4, SLC25A16, SLC37A2, SLC47A2,
SLC5A2, SLC6A12, SLX1B, SMG6, SMIM41, SNAP91, SOD1, SOST, SPAM1, SPATA6, SPDYE1, SPDYE12, SPIDR, SPINT4, SPMAP2L, SPMIP11, SPMIP9, SRL, ST8SIA4, STX19, STX3, SUN2, SYT11, SYT5, TARBP1,
TBX20, TEKTIP1, TFAP2A, TFAP2E, TGM1, TIGIT, TM6SF2, TMEM151A, TMEM204, TMEM86B, TMIGD3, TMPRSS7, TNFRSF25, TNS1, TOP1, TOP3A, TP53INP2, TP73, TRAF3IP3, TRIM54, TROAP, TRPC3, TRPM6, TTC22, TTC29,
TTC9B, TYW1B, TZMP1, UBL5, ULK4, UPF3B, USP14, VCX3A, WNT3A, YPEL4, ZBED6, ZEB2, ZNF148, ZNF280B, ZNF384, ZNF404, ZNF467, ZNF619

Silenced gene: RBBP5
